Organism: Homo sapiens
Source: Harmonizome dataset LINCS L1000 CMAP Signatures of Differentially Expressed Genes for Small Molecules
Set type: small molecule perturbation
Association: gene-small molecule associations by differential expression of gene following small molecule perturbation
Measurement: gene expression by L1000 assay

Increased expression (72):
1060P11.3, ABHD4, ADM, AKR1B10, AKR1C1, AKR1C2, ALDH3A1, BAG3, BLMH, CBR1, CBR3, CD163, CD58, CDKN1A, CEBPA, CES1, CRISP3, CTSB, CTSL, CXCL14, CYP1B1, DUSP1, ELANE, EMP1, EPHX1,
FABP5, FN1, FOSL1, G6PD, GCLC, GCLM, GDF15, GGH, HMOX1, HSPA6, HTATIP2, JUN, KEAP1, KRT6A, KRT6B, LAPTM4B, LYPD3, MAFB, ME1, MTCL1, NQO1, NR0B1, NTRK2, PFN2, PGD,
PHLDA1, PLIN2, PLTP, PPIF, RAP1GAP, S100A10, SEL1L3, SERPINE2, SFN, SGK1, SLC48A1, SLC7A11, SPRR3, SQSTM1, TKT, TM4SF1, TRIM16, TSKU, TXN, TXNRD1, UCHL1, UGDH

Decreased expression (40):
ADAMTS1, ANXA3, B3GNT1, BCHE, CD24, DHCR24, EFHD1, ERBB2, GATA2, LRRN3, LUM, MXRA5, MYRF, NEDD9, NFIB, NREP, NRIP1, OLFM4, PEG10, PIK3R1, PTGS2, RGS2, SERPINB6, SFRP1, SORL1,
SOX4, SPARC, SPDEF, SPINT2, TFAP2B, TFF1, TFPI2, TGFBR3, TMSB15A, TOX3, TRIM2, TXNIP, VCAN, VNN1, YWHAB

Gene set: BRD-K96799727_-666_HT29_6.0_h_10.0_um
